# RBM25

Organism: Homo sapiens
Source: CM4AI KOLF21J CRISPRi Gene Perturbation Atlas, Harmonizome

Up-regulated genes (327):
ENKUR, C22orf15, GSTM2, LMOD2, FLRT1, LRRK2, SPACDR, SLC5A5, RAPGEF2, DENND11, SCN7A, GTF2IRD2B, PIWIL2, ABO, DRC3, STK25, CYB5R4, SLC22A23, SMARCE1, IGSF10, ZNF717, SCRIB, RAMACL, UBR1, ZNF230,
MEIS1, PLAAT4, MITF, LRRC55, DPF2, SNX14, IRF9, NHLRC1, ZNF184, MMP24OS, GPER1, USP18, KRT86, KCNQ4, NPPB, DAND5, BCL3, IL10RB, SPATA21, SHC2, ENTREP1, TMEM238L, DDR2, GRM6, CILP2,
RARB, LEKR1, ANTXR2, C2orf80, DACT3, TNC, CYP27B1, NPPC, VSIG10L2, TUBE1, ZMAT3, ASB2, RAB9B, ETFBKMT, MANSC4, PRB4, DLK1, ERICH5, MTTP, OR56A1, CDK5RAP3, TUT1, HTR1E, GPKOW, PROX1,
KCNJ2, WNT3, DCAF8, MMP26, MST1R, AKR1C2, TMEM272, PEDS1, PLCL1, SCNN1G, ZNF446, DGAT1, CFAP74, MIPEP, HSD11B1, ZNF99, LAT, ADAT3, CFC1, ADAM29, FAM186B, CD302, CD177, GPC5, TNS4,
GPR153, TMT1B, DENND2D, HS6ST1, ROPN1B, INSYN1, TUBB2A, LRP3, QKI, IGFLR1, ZDHHC20, SPATA17, SHBG, DOCK10, GARIN6, TMCC1, RCSD1, DNAL4, IL16, FOXQ1, ATXN3, POU3F3, PHF13, HIGD1B, CCDC110,
SGPP1, PNRC1, SLC49A3, ZNF843, SLC30A3, ZNF322, TENT5C, GNG12, FBXL3, TNFRSF25, MYO18B, IL1R1, SUN2, SLC67A1, ANGPTL4, C19orf85, YPEL4, ATP6V1C1, FBXO48, HAVCR1, KIF25, TFEB, MMP28, ICAM3, SLC10A1,
DLX4, LANCL3, TMEM171, EPB41L4A, FKBP9, MRPL18, FBXO33, AEBP2, WDR87, GGN, ANXA1, CCDC149, BPGM, DLGAP5, NCAN, SLC25A45, TBX5, C7, FRMPD2, ZNF804B, COQ8B, FGD3, GRM1, LOXHD1, CTSK,
ZNF404, PAG1, ZNF624, DMD, PRR15, HEYL, CER1, LCP1, DGCR6, LZTS3, AZIN2, CNTN3, LRRTM1, EDN1, UCP2, DNAJC28, SLC4A3, DKK2, DOC2B, INHBA, PDE1C, FOSL2, USP27X, SOST, SYT17,
ANKRD29, TCF7L2, HSPA1L, ITGB4, PITX3, SLC39A5, ATP2B3, MAG, FOLR2, TGM2, RRP1, SORCS1, H3C4, POU3F4, CSAD, NINJ2, PLEKHN1, OSBPL5, ABHD14A, PRXL2C, SPATA20, LCN10, LRP2, TESK1, SLC10A4,
XKRX, THRSP, LY6G6D, GATA3, STARD8, RFX4, AQP7, PGF, GLUD2, TM4SF19, KLF4, BLOC1S3, ADGB, RPGRIP1, LPP, CFAP57, FKBP6, COL4A3, FILIP1L, MAPRE3, ACTA1, OVCH1, CD163L1, CHADL, PCDHAC1,
ADCK5, TLR7, HLA-DPA1, C11orf96, H2BC8, ALDH1L1, FLT3LG, RASA2, CDH11, MAPK12, RPA4, ADAM33, SLCO3A1, NFE2, SPTBN5, BANK1, ZFPL1, BTN3A3, INHBC, TTPA, ANKRD30A, CPM, ZNG1E, ATAD3C, TTYH3,
KCTD8, MCOLN3, EFCAB6, CDHR3, EPOP, CCER2, DCDC2B, OSTF1, C19orf47, RHBG, CD96, FOS, PABIR2, GHDC, REEP4, ZMAT4, RARA, SMOC1, TSPAN2, PTP4A1, CLC, FBXO4, CPED1, MAPK11, CD34,
IL11RA, NOX3, FIBIN, LYL1, CSRP1, UNC5CL, ROPN1L, TMEM187, TMPRSS5, VEGFD, DDX28, MPZ, SYNE3, MYCT1, ATP10B, MEIG1, CARMIL2, DUSP9, SOX15, SLC2A10, SYT5, SULT6B1, TNN, H2BC17, SGCZ,
HYAL3, CLBA1
